Organism: Homo sapiens
Source: Harmonizome dataset CM4AI KOLF21J CRISPRi Gene Perturbation Atlas
Set type: gene perturbation
Association: gene-gene perturbation associations by differential expression of gene A following perturbation of gene B
Measurement: gene expression by RNA-seq

Increased expression (231):
PRDM6, B3GNT4, OR2A5, KCNIP3, COX8C, HUS1B, NOTO, MS4A4E, HAS1, SLC34A2, SPACA9, LCP2, CLC, ZFP92, KLK7, BRINP3, SP6, ADCY4, PCDHGA12, CSP2, ANKRD53, CD200R1, DNAJB13, GABRA2, BDKRB2,
LAMA5, PRDM7, SERF1A, SLC2A9, SLC39A4, GIMAP4, MLST8, FNDC7, GATA5, LBP, MRC1, LCOR, ATOH7, CPLX1, GNRHR, PNOC, RAB36, LRRIQ4, KCNIP1, ITGB1BP2, CMKLR1, GLRA3, SRPK3, LRRC10B, TDRD6,
DEFB124, PAX3, CSTL1, LRRC55, PLEKHG7, FAM187B, SRL, ZNF98, PCDHA2, LGSN, PCDHB14, TAS1R2, C1orf87, CFAP99, ARHGAP15, TNFRSF18, CHRD, BBS5, SLC12A3, AXDND1, SOX7, LILRA6, ABCB11, SGPP2, C8orf48,
MS4A5, HES3, TLR2, TM4SF1, TMEM176B, CELF3, OR52A5, SLC46A2, HPCAL4, LIPH, PCDHGC3, PXDC1, LCE1E, CARD18, TLR4, PAGE2B, LRTM3, ADAM7, GOLGA6A, KLF5, KLF1, MAP3K19, KLHL6, C6orf163, OR56A4,
SMIM38, GRIN1, NECTIN4, RSAD2, PDCL2, TNR, IRAG2, GABRD, SOFU1, MAB21L3, TTC22, DUSP13B, IFT70A, TMPPE, DAW1, PRTN3, TP63, PNMA8C, ZC3H11D, ZEB1, CYP26B1, TEKT5, SERPINA5, C1orf202, P2RY10,
OR52P1, IRGM, HSPB2, IL18R1, SGCA, CDCP2, PROP1, CCER2, MYOZ2, OR14A2, NLRP1, DBH, SPEM1, PITX3, CD22, SPDEF, PRSS22, BTBD16, DNAAF1, ASB11, FOXN4, IL37, PRSS55, DNAJC22, TMIGD2,
CARD9, ALDOB, AMER2, YIPF7, CBFA2T3, FGF18, CETP, PPP1R3A, CLPSL1, TTC36, SLC34A3, SRP19, EMP3, FAAH, TCP11L2, SURF2, GORASP1, ETF1, SUZ12, PNKP, RFX7, FAAP20, RAB18, ECHDC2, ACVR1B,
MATCAP2, BRD4, CHMP5, RPSA, MOGAT1, ERCC2, CEBPZOS, SLC2A7, PREX1, XRCC2, C4orf50, KCMF1, HNRNPUL2, YLPM1, RPL13, NUTF2, WDR5, ZNF724, CADPS2, CEP135, NIPA1, RYR3, TRIM21, SLC41A1, MINDY1,
REXO1, SAMHD1, CENPT, ZNF24, FRAT2, GRPR, SRPRB, RPS10, CSTF3, KIF5A, MAP3K14, SLC25A43, SPAG9, API5, ESRRG, ZNF423, GABARAP, CDK1, FNBP1, MOB2, HOOK1, TUBA4A, APOBEC3B, R3HCC1L, PMP22,
GIP, PCDHA1, MYCT1, SATL1, LARP4, MED8

Decreased expression (120):
HEATR5A PPP1R8 ID4 KLHL42 STAT4 CD37 SLC9A5 ZNF862 AGO4 TRIP4 SAMD3 GTPBP3 RXYLT1 ALKBH3 HIPK4 RHCE CAPN11 GDA TMEM86B EPHX4 KIAA2012 CD164L2 SLC30A10 COX7A1 PKP3
HMX2 PON3 RTP1 FAM24B ATP1A4 VCX ZBTB42 SLC6A1 INHBE RASSF5 ACRBP EPOP TMEM121B PCDHA13 FBXL22 PHETA1 TNN ODAD1 GOLGA6L10 CMTM1 H2BC13 IDI2 NCR1 CFAP126 RUFY4
MMAA DOK3 CD248 LIX1L PLEKHB1 DPY19L3 CCDC80 FBXW10 TSEN34 GADD45G ZBTB7C SYT9 TPRG1L CLK4 HRK JHY SNX3 SLC2A12 PIK3AP1 OSCAR SLC39A13 BRK1 H2AC8 RLF NRSN2
CHP2 PCSK4 ARPC5 SYS1 QDPR ATXN10 COX6B2 ACBD7 OMG AGBL5 AP1S3 MRPS33 ZYX AVPI1 SLC7A7 ATP12A MTPAP PPM1E SGTA PNISR KLHL27 MYO1H SPTB SEC16A PDLIM5
SLC6A15 GALNT13 NOTCH2NLC MRPL39 MTHFSD RXRB MORN3 CENPO PEX6 CCDC142 CFAP90 AKR1A1 SP8 MTPN ZNF480 CKLF ZBTB21 BCL2L1 CPSF1 PCDHB5

Gene list: RTKN
rhotekin. This gene encodes a scaffold protein that interacts with GTP-bound Rho proteins. Binding of this protein inhibits the GTPase activity of Rho proteins. This protein may interfere with the conversion of active, GTP-bound Rho to the inactive GDP-bound form by RhoGAP. Rho proteins regulate many important cellular processes, including cytokinesis, transcription, smooth muscle contraction, cell growth and transformation. Dysregulation of the Rho signal transduction pathway has been implicated in many forms of cancer. Alternative splicing results in multiple transcript variants encoding different isoforms. [provided by RefSeq, Jul 2008] (NCBI Entrez Gene Database, 6242)
